Uridine_SW 900
Homo sapiens, Harmonizome dataset Tahoe Therapeutics Tahoe 100M Perturbation Atlas

Uridine perturbation in SW 900 cell line (Tahoe Therapeutics)

Set type: drug perturbation
Association: gene-drug perturbation associations by differential expression of gene following drug perturbation
Measurement: gene expression by RNA-seq

Increased expression (100):
- MYH9 (myosin heavy chain 9)
- NAMPT (nicotinamide phosphoribosyltransferase)
- HSP90B1 (heat shock protein 90 beta family member 1)
- PLOD2 (procollagen-lysine,2-oxoglutarate 5-dioxygenase 2)
- PABPC1 (poly(A) binding protein cytoplasmic 1)
- PRRC2C (proline rich coiled-coil 2C)
- TMSB4X (thymosin beta 4 X-linked)
- TXNIP (thioredoxin interacting protein)
- CANX (calnexin)
- P4HA1 (prolyl 4-hydroxylase subunit alpha 1)
- HSP90AB1 (heat shock protein 90 alpha family class B member 1)
- SFTPA2 (surfactant protein A2)
- AHR (aryl hydrocarbon receptor)
- NUCKS1 (nuclear casein kinase and cyclin dependent kinase substrate 1)
- TPR (translocated promoter region, nuclear basket protein)
- HNRNPH1 (heterogeneous nuclear ribonucleoprotein H1)
- SQSTM1 (sequestosome 1)
- PTGS2 (prostaglandin-endoperoxide synthase 2)
- TPI1 (triosephosphate isomerase 1)
- CYP1B1 (cytochrome P450 family 1 subfamily B member 1)
- PTMA (prothymosin alpha)
- SPTBN1 (spectrin beta, non-erythrocytic 1)
- B2M (beta-2-microglobulin)
- YWHAZ (tyrosine 3-monooxygenase/tryptophan 5-monooxygenase activation protein zeta)
- SRRM2 (serine/arginine repetitive matrix 2)
- ACBD3 (acyl-CoA binding domain containing 3)
- EIF1 (eukaryotic translation initiation factor 1)
- YME1L1 (YME1 like 1 ATPase)
- AKAP12 (A-kinase anchoring protein 12)
- HNRNPA2B1 (heterogeneous nuclear ribonucleoprotein A2/B1)
- DST (dystonin)
- APP (amyloid beta precursor protein)
- APLP2 (amyloid beta precursor like protein 2)
- AFDN (afadin, adherens junction formation factor)
- CALM2 (calmodulin 2)
- CLTC (clathrin heavy chain)
- ABCA1 (ATP binding cassette subfamily A member 1)
- ARL6IP1 (ARL6 interacting reticulophagy regulator 1)
- CALR (calreticulin)
- TPT1 (tumor protein, translationally-controlled 1)
- TPM3 (tropomyosin 3)
- LMNA (lamin A/C)
- HSPD1 (heat shock protein family D (Hsp60) member 1)
- ENO1 (enolase 1)
- PPP1R15A (protein phosphatase 1 regulatory subunit 15A)
- MKI67 (marker of proliferation Ki-67)
- MAPKAPK2 (MAPK activated protein kinase 2)
- BOD1L1 (biorientation of chromosomes in cell division 1 like 1)
- PGK1 (phosphoglycerate kinase 1)
- PJA2 (praja ring finger ubiquitin ligase 2)
- RBM39 (RNA binding motif protein 39)
- RRBP1 (ribosome binding protein 1)
- ARHGEF12 (Rho guanine nucleotide exchange factor 12)
- PRKAR1A (protein kinase cAMP-dependent type I regulatory subunit alpha)
- POLR2B (RNA polymerase II subunit B)
- DSCAM (DS cell adhesion molecule)
- ASH1L (ASH1 like histone lysine methyltransferase)
- VIM (vimentin)
- TOP2A (DNA topoisomerase II alpha)
- BASP1 (brain abundant membrane attached signal protein 1)
- TRIO (trio Rho guanine nucleotide exchange factor)
- BNIP3 (BCL2 interacting protein 3)
- HNRNPU (heterogeneous nuclear ribonucleoprotein U)
- CALU (calumenin)
- GIGYF2 (GRB10 interacting GYF protein 2)
- RAD21 (RAD21 cohesin complex component)
- DYNC1H1 (dynein cytoplasmic 1 heavy chain 1)
- CTNND1 (catenin delta 1)
- EIF4A1 (eukaryotic translation initiation factor 4A1)
- MAP2K1 (mitogen-activated protein kinase kinase 1)
- SF3B1 (splicing factor 3b subunit 1)
- LRRFIP1 (LRR binding FLII interacting protein 1)
- OGA (O-GlcNAcase)
- LAMC1 (laminin subunit gamma 1)
- CSNK1A1 (casein kinase 1 alpha 1)
- ATP1B1 (ATPase Na+/K+ transporting subunit beta 1)
- HUWE1 (HECT, UBA and WWE domain containing E3 ubiquitin protein ligase 1)
- AHNAK (AHNAK nucleoprotein)
- SNRNP200 (small nuclear ribonucleoprotein U5 subunit 200)
- RBM25 (RNA binding motif protein 25)
- TMED9 (transmembrane p24 trafficking protein 9)
- DOCK5 (dedicator of cytokinesis 5)
- RANBP2 (RAN binding protein 2)
- PRPF8 (pre-mRNA processing factor 8)
- TMF1 (TATA element modulatory factor 1)
- FAT1 (FAT atypical cadherin 1)
- GOLGA3 (golgin A3)
- ARHGAP5 (Rho GTPase activating protein 5)
- MACF1 (microtubule actin crosslinking factor 1)
- PKM (pyruvate kinase M1/2)
- NUMA1 (nuclear mitotic apparatus protein 1)
- XPO1 (exportin 1)
- SEPTIN9 (septin 9)
- CD55 (CD55 molecule (Cromer blood group))
- HNRNPA1 (heterogeneous nuclear ribonucleoprotein A1)
- RPS3 (ribosomal protein S3)
- HSPA8 (heat shock protein family A (Hsp70) member 8)
- MXI1 (MAX interactor 1, dimerization protein)
- LIFR (LIF receptor subunit alpha)
- CRIM1 (cysteine rich transmembrane BMP regulator 1)

Decreased expression (100):
NRG1 GAPDH HMGA2 FTH1 PHLDA1 TMEM165 SYT1 NRP1 CXCL8 NTN4 FN1 ITGA1 NDRG1 GRB10 VMP1 TFPI GLIS3 NPAS2 SEMA3A HMGA1 P4HB RAB7A MAP1B WAC ZSWIM6
ZC3HAV1 EPS8 EGR1 POTEF HSP90AA1 VCL PTK2 EFNA5 FBXW11 NHS TFG PALLD PSMD14 LRP5 IMMP2L ATN1 AGRN RPL9 ITGA3 GNB1 GNGT1 GLCCI1 ETNK1 SMURF2 TBC1D8
HPCAL1 ADIPOR2 EMP1 GATAD2B KSR1 PDLIM5 RUNX2 IFI44L SEC24D MEF2D SPRED2 VEGFA FHL2 ZFYVE28 VCAN LRMDA UBTD2 TTC28 FOSB NXN WARS1 SREK1 LGALS3BP ATP5F1B APBB2
RPL35A UFM1 RNF145 DHFR MRPS6 STRN3 RIGI TGFA FERMT2 MX2 DYRK1A TUFT1 UBAP1 RPS20 RPS6KA5 DNAJC1 SOX5 TRIB1 FOSL1 TNNC1 PPIG RPL30 LMAN2 SHC1 MAP4K3
